# GSE216043 7 V 4 CISPLATIN HUMAN

Organism: Homo sapiens
Source: Enrichr library RummaGEO DrugPerturbations 2025
Set type: genes differentially expressed after treatment with a drug or compound
Resource: https://rummageo.com/

Up-regulated or higher (1353):
AACS, AASS, ABCA1, ABCG1, ABHD12B, ABI3, ABLIM1, ACAD11, ACCS, ACLY, ACOT7, ACTA1, ADA, ADA2, ADAM23, ADAM33, ADAMTS10, ADAMTS12, ADAMTS2, ADAMTS8, ADAMTS9, ADCY1, ADCY2, ADCYAP1R1, ADD2,
ADH5, ADORA2A, ADRA2B, AFAP1L2, AHNAK2, AIFM1, AIRE, AJAP1, AK3, AK4, AKAP12, AKIRIN1, AKR1A1, AKR1C1, AKR1C2, ALCAM, ALDH2, ALDH3A2, ALDH7A1, ALDOC, ALKBH3, ALPL, AMIGO2, ANGPTL2, ANKRD18A,
ANO2, ANO4, ANO5, ANXA6, AP2B1, AP2M1, APBB1, APCDD1, APOBEC3C, APOBEC3H, ARAP3, ARC, AREG, ARF3, ARHGAP40, ARHGEF4, ARID3B, ARL4A, ARL4D, ARL9, ARMCX2, ARMCX3, ARMH4, ARPC4-TTLL3, ARRDC2,
ARSL, ARTN, ARVCF, ASPG, ASRGL1, ATF7IP, ATOH8, ATP12A, ATP1A2, ATP1B2, ATP5PB, ATP6V1E2, ATRX, ATXN1, AUTS2, B3GALT5, B4GALT5, BACE2, BARX1, BBS9, BCAS2, BCAS4, BCAT1, BCKDK, BCL11A,
BCL11B, BEND4, BEND5, BEX2, BGN, BICD1, BLVRA, BMP7, BOK, BRD4, BRINP1, BRK1, BRSK2, BST2, BTN2A2, C11orf96, C12orf57, C19orf85, C1orf52, C1orf94, C1QTNF1, C1R, C1RL, C8orf34, CA4,
CA8, CABP1, CACHD1, CACNA2D1, CACNA2D2, CACNB1, CACNG4, CACNG7, CALB1, CALB2, CALM3, CAPRIN2, CAV2, CAVIN1, CAVIN3, CBFA2T3, CBR1, CCDC15, CCDC172, CCDC28B, CCDC3, CCDC60, CCDC8, CCDC80, CCL2,
CCL26, CCNA1, CCND2, CCNJ, CCZ1B, CD177, CD22, CD24, CD44, CD79B, CD81, CD82, CD9, CDC25A, CDC50B, CDCA7L, CDCP1, CDH15, CDH2, CDHR1, CDIP1, CDKL5, CDKN1C, CDSN, CECR2,
CELF2, CENPW, CERK, CERS1, CERS3, CERS6, CFAP95, CHFR, CHGA, CHI3L2, CHIC1, CHRDL1, CHRNA3, CHST1, CHST11, CHST15, CHST2, CHST4, CHST6, CHST7, CIB2, CIMAP3, CKAP4, CKB, CLCA2,
CLCN4, CLDN1, CLDN10, CLDN19, CLEC4D, CLRN1, CLSTN1, CMKLR1, CNIH4, CNMD, CNTNAP1, CNTNAP3B, COL17A1, COL18A1, COL23A1, COL26A1, COL4A5, COL6A1, COL6A2, COPA, COPS3, CORIN, COX6B2, CPE, CPLX1,
CPNE9, CPXM1, CPXM2, CR1L, CRABP1, CRABP2, CREB5, CRIPTO, CRMP1, CRYBB1, CRYGD, CRYM, CSE1L, CSPG4, CSRNP2, CSRP2, CTBP2, CTHRC1, CTNNBIP1, CTPS2, CTTNBP2NL, CUEDC1, CUX2, CXCL12, CXCL14,
CXXC1, CYB5A, CYP1A1, CYP1B1, CYP27A1, CYYR1, DBN1, DCAF12L1, DCDC2, DCLK1, DCP1B, DDAH1, DDX27, DDX52, DECR1, DENND10, DENND6B, DENR, DEPTOR, DFFA, DGCR6L, DHCR24, DHRS4, DHRS4L2, DHX33,
DIAPH2, DISP3, DKK3, DLGAP3, DLK1, DMKN, DNAAF3, DNAI3, DNAI7, DNAJB1, DNM1L, DNMT1, DNMT3B, DOK6, DPPA5, DPYSL2, DPYSL3, DPYSL4, DRAXIN, DSC3, DSCAM, DSCAML1, DST, DTNB, DTX3,
DUSP8, ECEL1, ECI2, ECSCR, EDA, EDARADD, EDIL3, EFEMP2, EFNB3, EFTUD2, EGF, EGFLAM, EGLN3, EHD1, EHHADH, EID1, EIF1AX, EIF4G3, ELAVL2, ELAVL3, ELFN1, ELOVL4, ELOVL5, EMB, EMC10,
EMG1, EMID1, EML1, EMP3, ENO2, ENPP1, ENPP2, ENPP4, ENPP5, EPB41L2, EPDR1, EPHA4, EPHB1, EPHB6, EPHX3, EPPK1, EPS8L2, ERC2, ERCC2, ERICH5, ERLN, ETFRF1, ETNK1, ETV1, ETV4,
ETV5, EZR, F3, F8A1, FABP3, FABP5, FABP6, FAM107B, FAM110A, FAM162B, FAM171A1, FAM174B, FAM184A, FAM20C, FAM222B, FAXDC2, FBLIM1, FBLL1, FBN3, FBXO16, FBXO2, FBXO43, FDXR, FETUB, FGD4,
FGF1, FGF13, FGF19, FGF4, FIBCD1, FIMP1, FJX1, FKBP1B, FLII, FLNC, FLRT3, FNDC11, FNDC4, FNDC5, FOSL1, FOXD1, FOXL2, FOXN3, FOXP1, FRAT2, FRZB, FSTL1, FSTL4, FXYD2, FXYD6-FXYD2,
FZD2, GABBR1, GABRA5, GABRB3, GABRQ, GAD1, GAD2, GAL3ST3, GALNT14, GALNT15, GALP, GAP43, GARIN1B, GARIN5A, GAS7, GASK1A, GAST, GATA5, GBGT1, GDAP1L1, GDF15, GDF3, GFOD2, GFPT1, GFPT2,
GFRA2, GGCT, GGT1, GGTLC2, GJA1, GJB5, GLCCI1, GLG1, GLI2, GLI3, GLIPR1L1, GLT1D1, GLTP, GLUL, GMPR, GNAI2, GNG11, GNG2, GNG4, GNGT2, GNPDA1, GOLIM4, GOLPH3L, GPC3, GPC4,
GPC6, GPR162, GPR173, GPR176, GPR27, GPR3, GPR37L1, GPRC5C, GPSM1, GPT2, GPX2, GPX3, GRAMD2B, GRB14, GRID1, GRIK4, GRM2, GSDMD, GSPT2, GSR, GSTO1, GSTO2, GTF3C1, GUCA1ANB-GUCA1A, H1-3,
H2AC4, H2BC1, H3Y1, HACD1, HAL, HAPLN4, HAS2, HDAC9, HDGFL3, HELZ2, HERC2, HEY2, HHIPL1, HHIPL2, HIPK2, HLA-A, HLA-B, HLA-C, HLA-DRB1, HNMT, HOMER2, HOXA13, HOXB1, HOXB13, HOXB3,
HOXD11, HOXD13, HPGD, HRH2, HS3ST3A1, HS3ST6, HSD17B3, HSPA12A, HSPA12B, HSPA2, HTR3A, HUS1, HVCN1, HYCC1, ICA1, ID1, ID3, ID4, IDS, IFFO1, IFI16, IFI27L2, IFIT5, IFITM1, IFITM2,
IFITM3, IFNLR1, IFRD1, IFT122, IGDCC3, IGF2, IGF2BP2, IGFBP3, IGFBP4, IGFBP6, IKBIP, IL23A, IL24, IL32, IL34, IL6R, INA, INKA2, INPP5F, INSYN2B, IPCEF1, IQGAP2, IRAG1, IRS1, IRS2,
IRX3, ISLR, ITGA9, ITK, ITM2A, ITPR2, IVD, JADE1, JAML, JARID2, JMJD1C, JPH1, JPH3, JPT1, JUN, KAT7, KAZN, KCNA5, KCNC4, KCND1, KCND2, KCNG3, KCNH8, KCNJ12, KCNJ8,
KCNK1, KCNK6, KCNN1, KCNN3, KCNQ2, KCNS3, KCTD10, KCTD14, KDM4A, KDR, KHDC3L, KIAA0040, KIAA0930, KIF1A, KIF1B, KIF1C, KIF3C, KIF5C, KIF7, KIFBP, KIRREL1, KITLG, KLF7, KLHDC9, KLHL4,
KLHL7, KLK13, KLRG2, KRT17, KRT81, L1CAM, L1TD1, LAMC3, LARP6, LCK, LEFTY1, LEFTY2, LEUTX, LGALS7B, LGI2, LGR6, LHFPL3, LHX1, LHX8, LIMD2, LIMS2, LINGO1, LITAF, LMCD1, LOC102724023,
LOC102724560, LOXHD1, LPAR1, LPAR3, LRCH2, LRFN5, LRIG3, LRP3, LRRC4B, LRRC8C, LRRK1, LRRN1, LTA4H, LYL1, LYPD1, LYPD6, MACF1, MAD2L1, MAD2L2, MAF, MAFB, MAGEB2, MAGED2, MAGED4, MAGED4B,
MAGEH1, MAN1C1, MAP1B, MAP1LC3A, MAP3K13, MAP3K21, MAP4, MAP7D2, MAPK13, MAPK8IP2, MARCHF3, MARCKS, MARVELD3, MAST4, MATN2, MATN3, MBD3L2, MBD3L3, MCAM, MCL1, MDK, MDN1, MEGF10, MEGF6, MEIOB,
MEIS3, MELTF, MFSD2A, MGAM, MGST1, MICOS10-NBL1, MID2, MIMS2, MLEC, MLF1, MLLT11, MLPH, MLXIP, MLXIPL, MMP2, MMP24, MMP24OS, MMP9, MN1, MNS1, MOB3C, MORN4, MPC2, MRI1, MRPL51,
MRPS23, MRS2, MSGN1, MSN, MT1A, MT1E, MT1G, MT1H, MT1X, MTCH1, MTF2, MTMR9, MUC12, MUCL3, MYO1D, MYO3A, MYOCD, MYOZ3, MYPN, NACAD, NACC2, NANOG, NAP1L2, NAP1L5, NCAN,
NCBP2, NCBP3, NCS1, NDN, NDRG4, NDUFAF7, NECAB1, NEDD4L, NEFH, NEFL, NEFM, NES, NETO2, NFAM1, NGFR, NIBAN1, NINL, NKD1, NKX1-2, NKX2-5, NLGN1, NLRP1, NME4, NMT2, NMU,
NODAL, NOPCHAP1, NOS1AP, NPIPA5, NPL, NPPB, NPTX1, NPTX2, NQO1, NRBP2, NREP, NRK, NRP2, NSG1, NT5C3B, NTPCR, NTS, NUAK1, NUDT10, NUDT11, ODF2L, OLFM1, OLFML3, OLIG2, OPHN1,
ORAI1, ORC6, OSBPL5, OSBPL7, OTX2, OXCT1, P2RX1, P2RY1, P3H3, PABPC4L, PABPC5, PAG1, PALD1, PANX2, PAPSS2, PARM1, PARP12, PARP14, PCBP4, PCDH10, PCDH18, PCDH7, PCDHB12, PCDHB16, PCDHB5,
PCOLCE2, PCSK9, PDE4C, PDE6G, PDE9A, PDGFA, PDK3, PDLIM3, PDLIM4, PDPN, PDZD4, PEA15, PEG10, PELI1, PELI2, PGA3, PGAP6, PGGHG, PGM2L1, PHETA1, PHF21B, PHGDH, PHLDA1, PID1, PIERCE1,
PIK3AP1, PIM2, PIMREG, PIN4, PINK1, PKN1, PLA2G7, PLAAT1, PLAAT4, PLAAT5, PLAT, PLAU, PLCB4, PLCD1, PLCG1, PLCL2, PLEKHB1, PLEKHB2, PLK2, PLK3, PLPP5, PLSCR1, PLSCR4, PLXNA4, PMAIP1,
PMEPA1, PMP22, PMS2, PNMA8B, PNPLA3, POGLUT2, POLE4, POLR3A, POMC, PORCN, POU3F1, POU5F1, PPFIBP1, PPIF, PPP1R14C, PPP1R16B, PPP1R1A, PPP1R1B, PPP1R26, PPP2R2C, PPP2R2D, PRAC1, PRAMEF14, PRAP1, PRDM1,
PRDM14, PREX1, PREX2, PRIMA1, PRKAB2, PRKAR2B, PRMT2IP, PROC, PROCR, PROM1, PROSER2, PRPH2, PRPS1L1, PRR11, PRR13, PRR20G, PRR5L, PRRX2, PRSS12, PRSS23, PRTFDC1, PRUNE2, PSAT1, PSEN2, PSORS1C1,
PTAFR, PTGR1, PTGS1, PTPN12, PTPN13, PTPRD, PTPRN, PTPRS, PTPRZ1, PXDN, PYCARD, PYGB, QDPR, RAB32, RAB39B, RAB3B, RAB42, RAB6B, RAB7B, RAC2, RAD18, RAD51, RADIL, RAI1, RAI2,
RALA, RAPGEF3, RAPGEF5, RARRES2, RASA3, RASD1, RASGEF1A, RASL10B, RASL11B, RASSF10, RASSF3, RBM20, RBP1, RBP7, RBPMS2, RCAN2, REEP2, REPS1, RERE, RESF1, REST, RET, RFLNB, RFTN1, RGS2,
RGS4, RGS5, RHBDD1, RHBDL3, RIBC2, RNASET2, RND2, RND3, RNF114, RNF183, RNF24, RNF41, RORA, RPF1, RPL22L1, RPRM, RRAD, RRM2B, RSBN1, RSPH10B2, RTL8B, RTP1, RUNX1T1, RYR2, S1PR5,
SACS, SALL1, SALL2, SALL3, SAMD9, SAMHD1, SAP18, SAT2, SC5D, SCAF1, SCAMP5, SCARA5, SCARB1, SCCPDH, SCG2, SCG3, SCN4A, SCN4B, SCN5A, SCNN1A, SCO1, SCRN1, SDC1, SDC2, SEC24D,
SEMA3B, SEMA6A, SEMG1, SEPHS1, SEPTIN3, SEPTIN5, SERBP1, SERINC5, SERPINA5, SERPINB5, SERPINE1, SERPINE2, SERPINH1, SERTAD1, SESN3, SEZ6L2, SF3A3, SFRP1, SFRP2, SFXN5, SH2D5, SH3PXD2A, SH3RF2, SHC2, SHC3,
SHFL, SHROOM4, SIKE1, SIN3B, SIX1, SIX2, SLC10A4, SLC13A1, SLC13A5, SLC16A1, SLC16A2, SLC16A9, SLC17A9, SLC19A3, SLC22A2, SLC25A16, SLC25A34, SLC25A43, SLC25A46, SLC29A4, SLC30A3, SLC35E4, SLC38A1, SLC4A3, SLC4A7,
SLC52A1, SLC5A3, SLC6A11, SLC6A17, SLC6A6, SLC6A8, SLC7A1, SLC7A3, SLCO2A1, SLFN13, SLITRK4, SMAD3, SMARCA1, SMARCA5, SMIM10, SMIM10L2B, SMIM18, SMIM24, SMIM29, SMOX, SNAP47, SNCAIP, SNCB, SNN, SNRPN,
SNX7, SOCS4, SORBS1, SORL1, SOX18, SOX21, SOX3, SOX4, SOX8, SOX9, SP140, SP5, SPAG8, SPARC, SPATA6, SPEG, SPINK2, SPINK5, SPOCK1, SPOCK2, SPRING1, SPTBN1, SPTLC2, SRCIN1, SRPX,
SSR3, ST6GALNAC3, ST6GALNAC4, ST8SIA3, STAC, STAC2, STAT3, STAT5A, STK17A, STK33, STK39, STOM, STOX2, STYK1, SULF2, SUSD2, SUSD3, SVEP1, SYAP1, SYK, SYN1, SYN3, SYNGR1, SYNM, SYT13,
SYT14, SYT2, SYT6, SYTL2, TAC3, TACSTD2, TAFA5, TAOK1, TBC1D16, TBCA, TBKBP1, TBX3, TCF7, TCF7L1, TCF7L2, TCL1A, TCN2, TENT5B, TERF1, TESC, TET1, TEX15, TEX30, TFPI2, TGFBI,
TGM2, THRA, THY1, TIMM8A, TLCD5, TLL2, TLR2, TMEFF2, TMEM108, TMEM120B, TMEM131L, TMEM150C, TMEM200A, TMEM229B, TMEM255A, TMEM271, TMEM35A, TMEM38A, TMEM40, TMEM47, TMEM51, TMEM59L, TMEM64, TMEM79, TMEM8B,
TMEM98, TMT1A, TMTC1, TNFAIP6, TNFRSF10A, TNFRSF11A, TNFSF8, TNFSF9, TOB1, TOMM7, TOX2, TOX3, TP53I11, TP53INP2, TP53RK, TPD52, TPM2, TPRX1, TPSG1, TPST2, TRABD2B, TRAF5, TRANK1, TRDN, TREM2,
TREML1, TRIB2, TRIM14, TRIM2, TRIM22, TRIM25, TRIM3, TRIM44, TRIM49B, TRIM61, TRIM64, TRIM71, TRIML2, TRNP1, TRO, TRPV4, TSC22D3, TSPAN11, TSPAN18, TSPAN2, TSPAN7, TSPO, TSTD1, TUB, TUBA1A,
TUBB2A, TUBB3, TUBB4A, TUSC1, TUSC3, TWIST1, TXLNG, TXNDC15, TXNIP, UACA, UBL5, UCHL1, UCP2, UGCG, UGP2, UGT3A1, UGT3A2, UGT8, UMODL1, UNC119, UNC13A, UNC5A, UNC5B, UNC5D, UPP1,
USO1, USP11, USP22, USP43, USP44, USP48, USP51, USP53, UST, UTF1, VANGL2, VCAN, VCL, VEGFB, VENTX, VIM, VIPR1, VRTN, VSIG10, VSNL1, WARS1, WDR3, WDR55, WDR77, WFDC2,
WFIKKN1, WIPF3, WIPI2, WNK3, WNT3, WNT5B, WSCD1, WWP1, XKR6, XPC, YBX2, YBX3, ZC4H2, ZCCHC17, ZDHHC22, ZDHHC9, ZFP36L2, ZFP57, ZFP82, ZFYVE9, ZIC3, ZIC5, ZIK1, ZMAT3, ZNF107,
ZNF134, ZNF135, ZNF175, ZNF195, ZNF207, ZNF208, ZNF257, ZNF286A, ZNF300, ZNF329, ZNF334, ZNF35, ZNF354C, ZNF395, ZNF404, ZNF418, ZNF420, ZNF426, ZNF441, ZNF462, ZNF483, ZNF488, ZNF502, ZNF512, ZNF518B,
ZNF560, ZNF570, ZNF578, ZNF585A, ZNF608, ZNF618, ZNF625, ZNF649, ZNF676, ZNF677, ZNF682, ZNF695, ZNF711, ZNF732, ZNF827, ZNF829, ZNF84, ZNF844, ZNF90, ZNF91, ZNF93, ZNF98, ZRSR2, ZSCAN10, ZSCAN18,
ZSWIM6, ZWILCH, ZYG11A

Down-regulated or lower (710):
CDKN1B, RREB1, SLC25A21, NBPF6, TMEM120A, WBP4, MPZL1, TRIM4, NPIPA2, LLPH, GNB4, RPL21, ERVW-1, FNIP2, DLC1, CDKN2C, PAQR8, CASP4, CHEK2, SERPINC1, AK7, VPS37B, ERC2, TGFBR3, PSME3IP1,
TRIM13, TANC2, MPO, RPL31, BRCA2, CNOT2, COLEC12, SLC35E3, TBC1D5, IQGAP1, DDX3Y, PUS7L, B3GNT5, KMT5A, SETBP1, KCTD20, MAGEA8, ATAD2, DNAJC21, CRYBA2, LRRC63, ZNF367, AKAP11, TMTC4, SP6,
SNRPE, GAB2, EDNRB, PTN, CCNO, ZNF395, ISM2, JOSD1, EEF1B2, ACER3, LYN, CIRBP, SYNE2, CCT2, RHOU, NSFL1C, MITF, HOXB4, NEURL1, SPRYD7, ARL11, CLMP, OSBPL11, ZMYND11, SPPL2A,
HOOK1, TFDP2, YAF2, ZDHHC14, VGLL3, TPD52L1, JRKL, TSHZ1, WDR76, SH3GLB2, PGCKA1, CCND1, GTSF1, ATP6V1A, MZT1, LRP2, CNOT6, PSMD5, NBPF14, NEURL3, DIS3, PET117, C1orf21, FAM120A, ZNF521,
CEP85, DNASE1L1, STC2, AMOTL2, YEATS4, SPOP, GRAMD2A, MAGEA12, SHTN1, PPP2R5A, SRD5A3, AEBP2, APOL4, ZFR, SDHA, NBPF1, TMEM139, SPCS3, FSAF1, PHLPP1, LYRM2, DHX34, ZNF761, KLF2, HSPE1,
SP8, CA12, PIK3C2G, HPDL, YY1, ARK2C, CPM, MTMR1, FBXL3, CSAG1, LRRFIP1, CLIC3, ADGRG1, MBOAT2, MRPS31, CLPTM1L, DLAT, RBBP8NL, AGPAT5, FOLR2, WWC3, PDS5B, TBC1D4, THOC1, LY6G6C,
FTCDNL1, GTF3A, VPS36, SAXO6, TCERG1, MTUS2, TNFAIP8, ERO1A, SUSD1, BUD13, RELL1, PDE12, CKAP2, PTCHD4, REEP1, AGGF1, CEP41, KLHL36, MTIF3, TMEM191B, NDUFB4, SF3B1, FAM89A, BTN3A3, METTL25,
MESD, VPS4B, PRTG, KDM5D, USP21, CAB39L, ANKFN1, PARD3B, DSC3, B3GALT6, RFK, MRPL11, SMDT1, CWF19L2, PLEKHA7, FEZ2, PPP1R12A, NAA50, CMTM8, INSL4, CTSH, METTL6, RNF170, ATP11C, AASDHPPT,
PGF, TTC9, TRIOBP, PRAME, LEP, LAMC1, ACTR6, CRACDL, HOMEZ, PTGR3, RPL38, NCAPH, MDM2, SEPTIN14, WWC1, SERTAD4, TENT4A, DERL1, LNPK, CHD7, KIF25, RBM23, HOXB7, COX20, UBL3,
SLAIN1, NDUFA6, RGS9BP, MED10, CMTM4, TOX4, CTSF, PDE4DIP, SPMIP1, USP47, EBAG9, NAP1L1, PCF11, ARPC2, CEBPA, MGLL, RXRA, ARPC5, HOXC6, RAD21, AFTPH, RTF2, CTNNAL1, CAV1, MARCHF6,
ANKRD6, ACVR2B, SFTPA2, FERMT1, H3-3B, LTBP1, MCM8, EGFR, POLE3, COX7C, PCLAF, RIOX2, TSC22D1, PAPOLA, SH3GL3, TACC1, MEIS2, ETV6, HMBS, DLX4, E2F2, ATP5F1E, TPT1, RAP1B, CAND1,
GALNT1, C22orf39, HOXC13, DENND1B, TSEN15, TNNI2, KANTR, SOCS6, GCSH, TCEAL1, XAGE3, ELOVL6, ATP6V1B1, TCEAL4, C19orf12, ALG11, TRIML1, HNRNPD, ARHGAP10, APRT, BUB1B-PAK6, SCD, NUP155, BKGD, CTCF,
TMOD3, DLX5, MTUS1, FTH1, ZNF362, C8G, PHACTR2, CASP14, FOXG1, MAL2, LARP7, TMBIM4, SYNJ2, DAB2, SLC39A8, PKP4, GJA5, CLEC1A, UPK2, SPART, PPP1R3B, MBNL3, SNX4, PSD4, KCNH5,
UXT, ARHGAP18, MTHFD2L, ANP32A, HBE1, YWHAH, MORC4, PXDC1, TIMM8B, ADI1, CCNI, USP40, CCT5, TIMMDC1, CTF1, GM2A, NPC2, C14orf180, UBE2J1, AAK1, ADAM9, GNS, ZNF704, TMEM106C, CITED2,
HRNR, MAGEA3, MAGEA2, RABGAP1, RABL3, VAMP8, PPP3CA, AKT1, GATA3, ACTR3, COMMD3-BMI1, OPN3, PSMD7, PA2G4, RBM47, MRPL13, UCHL3, NME6, TIMP2, RFC3, LY6G5C, NSD3, IL6ST, DBR1, CHRM5,
ADAM28, B4GALT1, TMEM191C, FAM120AOS, ETFA, EEA1, LRRC61, VWA1, CDCA7, GRHL1, HEBP2, LHX4, CHTOP, PCK2, STAG2, GUCY1A2, LAMB1, PROSER1, C6orf89, C2orf72, PPP2R3A, TLK2, HNRNPC, DLEC1, FOSL2,
BRCC3, TRIP11, NARS1, RPL37, UBA2, EHBP1, SET, NADK2, SLN, MIDEAS, ODAM, NR6A1, UQCR11, UBE2E2, HS3ST3B1, LYPD2, WNT6, RASSF2, INSIG1, PGP, RASSF8, IMPA2, VAPA, SHISA5, HSD3B1,
DSTN, RNF128, PARD6A, HTRA4, TMCO1, CTSV, PPA2, MED4, FOXRED2, NUFIP1, TCEAL9, COMMD3, PMEL, DLX6, TCAF1, SLC28A3, CALM1, AGAP1, SNX18, TMEM94, MED17, KRR1, FSTL3, SLC25A37, CNDP2,
SH3BP5, KHNYN, TOPBP1, ZFY, DPF3, ESD, NCOA1, IPO8, C8orf82, PXMP4, TVP23C-CDRT4, PAWR, FYB1, MAP3K4, MITD1, CORO2A, USP3, TMEM62, SMAP1, PIK3CB, STARD10, EPHB4, CSAG3, SATB1, RPS4Y1,
TPM1, SNRPB2, CDK7, SMIM14, PIKFYVE, CHGA, DLX3, BNIP3L, HACD2, PITX2, SNX6, RAB2A, GATAD1, OR8A1, SLC49A4, DIRAS3, RNASEH2B, DYNLT3, ECI1, FCGR1A, ST3GAL6, KANK4, TEKT5, MON2, RWDD2B,
CLDN4, HTATSF1, ALAD, NKAPD1, ISY1-RAB43, SLC25A36, OSBPL10, PAIP1, SLC22A11, TPM3, PPP1CB, KCTD12, INTS6, RAB11FIP1, RPL15, QRSL1, AFDN, RAB11FIP4, CRYBG2, LPCAT2, FAABTP, ELF3, DSG2, LRRC58, MED12L,
SLC6A19, AMOTL1, HDGF, DNAJC13, CEP350, CASP8AP2, STT3B, SPTLC1, LIMA1, POGLUT1, HOXC9, FBXO9, RPS20, RAB33B, DICER1, RAB14, CD55, GREB1L, CCDC14, CCBE1, SKIC3, MRRF, RIPK1, STAG3, ANP32B,
TENM3, TRAF3, SNX17, CSAG2, IL36RN, SPATS2L, USP15, OBI1, ZNRF1, PET100, ERLIN2, UBE2Q2, FRS2, TINF2, SLK, ALG5, TTC7A, SLC16A3, SMARCA2, MVB12A, LGALS12, RPIA, ETS2, NPIPA3, MYCBP2,
EZH2, SEPTIN7, MBNL2, IRX4, HGSNAT, NFKB1, ARL4C, AIF1L, KTN1, NLRP2B, HMGXB4, YAP1, SLX1B, TINCR, RDX, ZFP91, CUL4A, HIC2, TAF1D, THUMPD2, FYRD1, STRN, LGALS16, SLC44A2, NDFIP2,
BORCS7, POTEE, YTHDF2, RPL22, DPAGT1, STXBP1, HNRNPR, CFAP97, PPARG, ADAP2, ZNF497, FDX1, UBL4A, TNIK, APLP2, PLEKHA6, FREM2, RAB40B, EPB41L3, TFF1, TET3, PDCD6IP, WLS, SLC38A10, SLC27A6,
MFAP5, LHFPL6, DUT, PSMC2, ITPRIPL2, AMDHD2, FAIM, PSMD14, COLEC11, MORN3, ATF6, RNASEH2C, BSPRY, HERPUD1, CFL2, FBXL16, TMPRSS13, JTB, EIF1AY, EXOSC8, GLB1, MYRIP, LAMP2, GXYLT1, COPS6,
ZC3H13, FHL2, EMP2, HSD17B4, ADAM8, MGST3, MACROH2A1, MPPE1, RAB3IP, TEAD1, UTY, MAN2A1, RNF149, CYP2C18, DAG1, ATP5MC2, SVIP, CFAP68, C1GALT1C1, XAGE2, SOX12, CACYBP, GATA2, CUL5, SLC7A2,
HPS1, NKD2, CD47, NUCB2, IL27, NBPF20, PBK, TMEM123, CHML, BCL9L, N4BP2L2, MKI67, JAG2, ASAP1, ITGA5, NBPF10, LRRC1, ZNF148, MYO7A, KAT14, MTG2, ROPN1L, ACKR2, SLC35A1, SLC7A7,
CDKN2A, THOC7, ITGB5, QKI, TRPM2, LMBRD2, ARID3A, HSPH1, CHMP1B, COMMD6

Study: GSE216043
